# AC-63-OM41_1uM

Organism: Homo sapiens
Source: Harmonizome dataset NIBR DRUG-seq U2OS MoA Box Gene Expression Profiles
Set type: drug perturbation
Association: gene-drug perturbation associations by differential expression of gene following drug perturbation
Measurement: gene expression by RNA-seq

Dose=1uM, Dipeptidyl nitrile inhibitor, 26, Cathepsin L Inhibitors targeting CTSV, CTSL3P (Novartis, 44224136)

Increased expression (3):
MYL2 MTHFD1 ALDH7A1

Decreased expression (1):
- PPP2R5D (protein phosphatase 2 regulatory subunit B'delta)

Link: https://pubchem.ncbi.nlm.nih.gov/compound/44224136
